Organism: Homo sapiens
Source: Harmonizome dataset CMAP Signatures of Differentially Expressed Genes for Small Molecules
Set type: small molecule perturbation
Association: gene-small molecule associations by differential expression of gene following small molecule perturbation
Measurement: gene expression by microarray

Increased expression (98):
ADM, AKAP8L, AKAP9, AMOTL2, ATF3, AVPI1, BCL6, BLZF1, BTG1, CCN1, CCN2, CCNG2, CDK19, CLDN1, CLK1, CLK4, CYP1A1, CYP1B1, DES, DLX2, DUSP1, DUSP4, EDN1, EDRF1, EED,
EFNA1, EGR1, EHD1, EPHA2, ERBB3, FOS, GEM, GPRC5A, H1-6, H4C3, HBP1, HIC2, HNRNPD, HOXC13, ID1, ID2, ID3, ID4, IER2, IL6, IP6K2, IRS2, JUN, KLF10, KLF6,
KLHL20, KLHL24, LDLR, LINS1, LRRTM2, MAFF, MAP2K7, MAPK8, MCL1, MXD1, NACA, NEAT1, NFAT5, NFIB, NR3C1, NR4A2, NR4A3, OR2B6, OVOL1, PDP1, PNRC1, PPP1R15A, RASSF1, RGS16, RHOBTB3,
RMND5A, RSRC2, SBNO1, SCUBE3, SERTAD3, SGPP1, SKIL, SLC19A2, SPTAN1, SRCAP, STX3, TCF25, TENT5A, TGFB2, TXNIP, UBE2H, WDR33, ZBTB40, ZFAND6, ZMYM2, ZNF335, ZNF654, ZNF750

Decreased expression (100):
PAAF1 THAP4 PALB2 LRRC61 RIBC2 CHAC1 FAM86B1 THYN1 RDH14 ZBED8 DEAF1 PRR3 DET1 TBC1D31 ZNF302 CLCN5 ZSCAN16 CDKN2C ANKZF1 C9orf40 ATP13A2 ZNF623 PCF11 BCL9 RPP40
STARD13 WDR3 RHOBTB1 ZNF7 MAP6D1 NUDT6 ORC3 HIRIP3 TFB1M PAGR1 GPR19 SLC30A1 POLI ZBTB24 STARD7 POP1 ZSCAN9 DNAJC17 HSPBAP1 ZNF239 TRMT1L SLC1A5 PTCD2 C11orf71 XBP1
EIF2B3 PUS7L FADD POGK RSAD1 BBS10 MPPED2 EAF2 SLC37A4 ZFP69B TBCCD1 CBX7 GEMIN6 TRIM27 NOL8 PRR15L DTX4 ZNF23 CBR3 HPS6 ANKRD46 OXSM ARMCX1 MACROH2A2 EEF2KMT
SOWAHC HPS5 LINC00339 SLC25A28 CAMTA1 RWDD3 S100PBP ZBED1 MKKS ZNF133 TNFRSF21 ASB13 GEMIN4 DYNC2I1 KRCC1 GTF2E1 ZC3H4 MRNIP EHD3 TSEN2 ADAT1 NELFE FAM86C1P LOC100287590 FANCF

Gene set: strophanthidin-6087
